Organism: Homo sapiens
Source: Enrichr library L1000 Kinase and GPCR Perturbations
Set type: genes differentially expressed after knockdown, knockout, mutation or overexpression of the named gene
Resource: https://clue.io/

Up-regulated or higher (300):
A4GNT, AANAT, ABCA6, ABCB8, ACBD4, ACR, ACTL7A, ADAM15, ADAM3A, ADCYAP1, AGBL3, AGGF1, AIPL1, AKAP3, ALDH8A1, ALPI, ALPP, AOC2, AP1G2, APC2, APEX1, AQP2, ARID3A, ARMC8, ASCL1,
ATG10, ATP10A, ATXN7L3B, B9D2, BANF1, BAZ2A, BBS9, BTN2A3P, C14ORF56, CABYR, CACNA2D1, CACNG2, CASZ1, CBLB, CCDC177, CCNI, CD101, CDH20, CDHR5, CEP104, CINP, CIZ1, CLCNKB, CLDN15, CLEC10A,
CLIC4, CLSTN3, CORO7, CPA4, CPSF1, CRYBB1, CS, CSDC2, DCAF1, DDX23, DGKE, DHDDS, DLGAP4, DNAH17, DNAJB12, DNAJC28, DOK1, DTNA, DTX3, DUSP21, DYRK1A, EBLN2, ECSIT, EHMT2, EMX1,
ENTPD2, EP300, EPCIP, ERG28, ETV6, EVPL, F10, FAM110B, FBXW10B, FGF8, FOXO3, FUT6, G6PC2, GABRD, GDI2, GFOD1, GGTLC2, GIT1, GK2, GLUD2, GM2A, GNAI3, GPR50, GRIK4, GRIN2A,
GRK1, GRK3, GRM2, GSTT4, GTPBP10, H1-3, H2AC17, H2BC13, HACD1, HCG4B, HIC2, HIF3A, HNRNPM, HOMER2, HOXA4, HTT, IKZF4, IL1A, IL1RAPL2, IMPG2, INSL6, ISOC1, KCNA10, KCNH1, KIAA1654,
KIF17, KIF26B, KMT2D, KRT19P2, KRTAP1-3, KRTAP5-9, LGALS8, LILRB2, LILRB3, LMX1B, LOC100287483, LOC100288594, LOC100507284, LOC399491, LPAR4, LPCAT4, LRRC19, LSM12, LSS, LZTS1, MACIR, MAD1L1, MAGEB3, MAGEL2, MAN1A2,
MAP1S, MARCHF5, MBD2, MCC, MGAT4C, MGC2752, MIP, MLLT10, MMP16, MMP3, MOGS, MTCL2, MYH14, MZF1, NAT8B, NAT9, NBEAL2, NDST1, NF1, NHEJ1, NMT1, NPFF, NPY2R, NPY4R, NUP214,
OLA1, OR12D2, OR2S2, OR7A5, OR7E19P, OTUD7B, OXCT1, P2RY10, PADI3, PAM16, PCDHB13, PCDHB17P, PCDHB3, PCYT2, PDE5A, PDE7B, PEF1, PHF14, PI15, PIH1D1, PIK3R2, PML, PMPCA, PNPLA3, POLI,
POU3F3, PP14571, PRCC, PRDM9, PRO2964, PRPF6, PRSS23, PSMC5, PTPN21, PVT1, QSER1, RAB5C, RAB9BP1, RANGAP1, RBFA, RBMS2, RGS12, RHO, RLBP1, RNASEH1, RNPEP, RPGRIP1, RPL37, RPLP0, RPS10,
RPS16, RPS9, RRBP1, RRN3P1, RUVBL1, RXFP3, SART1, SCARB1, SCTR, SEC63, SEPTIN11, SERPINB7, SGF29, SIT1, SIVA1, SLC12A4, SLC16A2, SLC19A1, SLC2A9, SLC6A13, SMARCD1, SMG6, SMG7, SNRNP200, SNX3,
SOCS7, SPAM1, SPATA31C2, SPATA6, SPRING1, SRC, SREK1IP1, SSBP3, STK25, STRN, SUPT5H, SYNJ1, TAF4B, TAFAZZIN, TAS2R1, TAS2R9, TBC1D30, TECTA, TEK, TGIF2, TLX1, TMCO6, TNFRSF8, TONSL, TP53I3,
TREH, TROAP, TRPM1, UBE3A, ULK4, UNC5C, USP11, USP29, VPS39, WARS2, WDR18, YIPF1, YY2, ZBED4, ZBTB44, ZBTB7A, ZCCHC4, ZNF205-AS1, ZNF287, ZNF337, ZNF493, ZNF749, ZNF8, ZXDB, ZXDC

Down-regulated or lower (300):
AAGAB, AASS, ABCA1, ABCF3, ACAD10, ACOT9, ACP6, ACTN2, ADRB1, AFG3L2, AGBL5, ALG12, ALG6, ALK, ANKMY1, ANKMY2, ANKRD26, ANKRD34C, ANO1, APOBEC3A, ARHGAP22, ARL3, ARSD, ART4, ASPM,
ATF7, ATP13A2, ATP5PB, ATP6AP2, ATRN, B4GALNT1, BAIAP2L2, BCL7B, BEST1, BIK, BORA, BRD8, C1orf116, C5AR2, C6orf47, CACNB4, CASK, CAV2, CBX1, CBX7, CCDC106, CCDC30, CCN5, CD22, CD28,
CD320, CDH6, CDIPT, CDK17, CDKN2D, CENPQ, CFAP70, CGRRF1, CHD1, CIDEC, CLBA1, CLNS1A, CNOT8, COA1, COA3, CPLX2, CRACDL, CREM, CRH, CRX, CRYBB3, CT62, CXCR6, CYP27A1, CYP2F1,
DELEC1, DGCR8, DHRS7, DIMT1, DIXDC1, DMRT1, DNAJA1, DNAJC2, DNAL4, DNMT3B, DNTTIP2, DYNC2LI1, ELP4, ELSPBP1, ENOSF1, ENOX2, EOLA2, EPB41L4B, ERCC6L, ETV4, F12, F13B, FAM186A, FAN1, FGF9,
FKRP, FLJ11710, FNBP4, FSTL4, GIPR, GLI1, GP1BA, GRB14, GRM1, GRM3, H1-1, H3-4, HABP4, HLA-E, HOXB3, HS3ST3B1, HSBP1, HTR6, HTR7P1, IER3, IFITM1, IGH, IK, IL1RAPL1, IL21,
IL36A, IL36R, IRS1, IRX5, ISCU, IST1, ITGA2B, ITGB3, JAK3, JMJD6, KAT6A, KCNAB3, KCNC1, KCNJ10, KCNJ14, KCNV1, KDM4D, KIF5C, KLHL24, KLK15, KNL1, KRT76, KRT84, LILRP2, LINC01711,
LOC100130331, LOC100130354, LOC100506162, LOC100506469, LOC100506571, LOC79999, LRP1B, LRRC61, LSM14A, MAB21L2, MAGEF1, MAGEH1, MAP3K12, MDN1, MIA2, MIR622, MOG, MROH9, MRPL17, MRPL22, MRPL24, MRPL40, MRPS22, MSR1, MYH6,
MYOG, NBL1, NBR2, NCBP3, NCKAP1, NDEL1, NFU1, NIN, NLGN3, NOTCH2NLA, NR2C1, NRG2, NUDT15, NYX, OFD1, OLFML2B, OSBPL10, OTOF, OXLD1, PANK3, PCMT1, PELI1, PFKFB3, PGAP4, PHF24,
PHLPP2, PIGT, PIN4, PLP2, POFUT2, POP7, PPP3CB, PRG4, PRKN, PRLR, PRPF38B, PRPF39, PRPS1, PRPSAP2, PSD, PXDC1, PYGO1, PYY, RAB3B, RBM26, RESF1, RETREG1, REXO4, RMI1, RPL32,
RRM1, RRN3, RRP8, RTCB, RWDD1, SAA4, SDHB, SEMA3G, SERINC1, SFXN1, SFXN3, SH2D2A, SHANK2, SHOC2, SHPK, SKIC2, SLC13A2, SLC17A2, SLC25A14, SLC4A1, SLC7A6, SLC9A7, SLCO1B1, SOD1, SOX12,
SPEF1, SPRY4, SSX3, ST8SIA5, STAMBP, SULT4A1, SUV39H1, SYNE1, TBC1D22B, TCP10L3, TECPR2, TGFA, TGS1, THEM6, TIAM1, TIGAR, TIMM23, TIMM8A, TM9SF1, TMA7, TMC7, TMED9, TMEM121, TNFRSF13B, TP53TG5,
TRBV10-2, TRDMT1, TRIM33, TRIP6, TTTY2, TXNL4B, UBE3B, UGT8, USP4, USP47, USP9X, UTP18, UTP25, VCX2, VDR, VPS13D, WFDC8, WHRN, YME1L1, YTHDF2, ZBTB20, ZNF266, ZNF384, ZNF385D, ZNF771

Gene list: GSK3B knockdown 96h HCC515
